# CPC006 DV90 6H-tw 37-10.0

Organism: Homo sapiens
Source: Enrichr library LINCS L1000 Chem Pert
Set type: genes differentially expressed after treatment with a drug or compound
Resource: https://clue.io/

Up-regulated or higher (62):
ABCB6, ABCC3, ABR, ADAMTS12, ADCY9, ADH5, AK2, ALG8, AP1M2, APEH, APOC4, ARFIP2, ARHGAP35, ARPC2, ASAP2, ASAP3, ASGR2, BIRC2, BRCA2, CACNG4, CARMIL1, CASP10, CAV2, CETN1, CLN5,
CNOT8, CUL4B, DDX31, DECR2, ERAL1, FAIM, FAM182B, GHR, GOLGA1, GPR22, GRN, GTF2H3, HEATR1, HEBP1, HEMK1, HLF, HLTF, HTR2C, HTR3A, ING1, INTS3, ITPR3, KNG1, LAMB4, LAP3,
MAMLD1, MYO1F, NKAPD1, PFKL, SASH3, SH3BP5, TCERG1, TLCD3A, UTP25, ZC3H7B, ZWILCH, ZWINT

Down-regulated or lower (58):
- ABCA5 (ATP binding cassette subfamily A member 5)
- AKTIP (AKT interacting protein)
- ALPK1 (alpha kinase 1)
- AOX1 (aldehyde oxidase 1)
- AP3S2 (adaptor related protein complex 3 subunit sigma 2)
- APOB (apolipoprotein B)
- BLNK (B cell linker)
- BLOC1S1 (biogenesis of lysosomal organelles complex 1 subunit 1)
- C2CD2 (C2 calcium dependent domain containing 2)
- CD80 (CD80 molecule)
- CGGBP1 (CGG triplet repeat binding protein 1)
- CLIC4 (CLIC family member 4)
- CRB1 (crumbs cell polarity complex component 1)
- CTSE (cathepsin E)
- DAXX (death domain associated protein)
- DDR2 (discoidin domain receptor tyrosine kinase 2)
- DEFB1 (defensin beta 1)
- DMWD (DM1 locus, WD repeat containing)
- DTNA (dystrobrevin alpha)
- ERAP1 (endoplasmic reticulum aminopeptidase 1)
- FBXO21 (F-box protein 21)
- FUBP1 (far upstream element binding protein 1)
- GNL3L (G protein nucleolar 3 like)
- GRIN1 (glutamate ionotropic receptor NMDA type subunit 1)
- HAVCR1 (hepatitis A virus cellular receptor 1)
- HESX1 (HESX homeobox 1)
- IDH1 (isocitrate dehydrogenase (NADP(+)) 1)
- IL16 (interleukin 16)
- INO80B (INO80 complex subunit B)
- ITCH (itchy E3 ubiquitin protein ligase)
- ITGB3 (integrin subunit beta 3)
- ITGB4 (integrin subunit beta 4)
- KAT7 (lysine acetyltransferase 7)
- KHDRBS3 (KH RNA binding domain containing, signal transduction associated 3)
- LHCGR (luteinizing hormone/choriogonadotropin receptor)
- NFIB (nuclear factor I B)
- NR2F6 (nuclear receptor subfamily 2 group F member 6)
- OGT (O-linked N-acetylglucosamine (GlcNAc) transferase)
- OXCT1 (3-oxoacid CoA-transferase 1)
- PGM5 (phosphoglucomutase 5)
- PIK3CA (phosphatidylinositol-4,5-bisphosphate 3-kinase catalytic subunit alpha)
- PKLR (pyruvate kinase L/R)
- PLK1 (polo like kinase 1)
- PNLIPRP2 (pancreatic lipase related protein 2 (gene/pseudogene))
- PRY (PTPN13 like Y-linked)
- RARB (retinoic acid receptor beta)
- RASA1 (RAS p21 protein activator 1)
- RPN1 (ribophorin I)
- ST3GAL6 (ST3 beta-galactoside alpha-2,3-sialyltransferase 6)
- TAOK2 (TAO kinase 2)
- TCP10L3 (t-complex 10 like 3 (pseudogene))
- TIMM17B (translocase of inner mitochondrial membrane 17B)
- TIPARP (TCDD inducible poly(ADP-ribose) polymerase)
- TJAP1 (tight junction associated protein 1)
- YME1L1 (YME1 like 1 ATPase)
- YRDC (yrdC N6-threonylcarbamoyltransferase domain containing)
- ZNF586 (zinc finger protein 586)
- ZNF768 (zinc finger protein 768)
